Set: CRCGN010_HEPG2_24H:H19
Species: Homo sapiens
Database: Harmonizome dataset Carcinogenome Chemical Perturbation Carcinogenicity Signatures
Description: etodolac 40.0 um perturbation at 24 h in HEPG2 (Carcinogenome)
Set type: small molecule perturbation
Association: gene-small molecule perturbation associations by differential expression of gene following small molecule perturbation
Measurement: gene expression by L1000 assay

Increased expression (23):
- MAP7 (microtubule associated protein 7)
- LCN2 (lipocalin 2)
- PPARG (peroxisome proliferator activated receptor gamma)
- ABCC5 (ATP binding cassette subfamily C member 5)
- SYNE2 (spectrin repeat containing nuclear envelope protein 2)
- P4HTM (prolyl 4-hydroxylase, transmembrane)
- STIMATE (STIM activating enhancer)
- CYB561 (cytochrome b561)
- DYNLT3 (dynein light chain Tctex-type 3)
- CYCS (cytochrome c, somatic)
- NUDT9 (nudix hydrolase 9)
- FAM53C (family with sequence similarity 53 member C)
- BAD (BCL2 associated agonist of cell death)
- RALGDS (ral guanine nucleotide dissociation stimulator)
- DDX10 (DEAD-box helicase 10)
- AXIN1 (axin 1)
- TNIP1 (TNFAIP3 interacting protein 1)
- GPER1 (G protein-coupled estrogen receptor 1)
- SOWAHC (sosondowah ankyrin repeat domain family member C)
- SERPINB6 (serpin family B member 6)
- SLC44A4 (solute carrier family 44 member 4)
- NOSIP (nitric oxide synthase interacting protein)
- SOCS6 (suppressor of cytokine signaling 6)

Decreased expression (31):
NT5DC2 NUP85 TIMM9 TSPAN4 CCNB2 ST6GALNAC2 POLR2I VAT1 DNAJA3 ITGB1BP1 LDHD CDKN1B YME1L1 SLC35F2 PKIG OXA1L MAPK13 FGFR4 NAT9 SUMO4 GNAS ANKRD27 NGRN LPAR3 CDC25B
MRPS7 KLF8 SAP30BP SP140 THAP7 EXD3
